IRF9 OE HUMAN GSE50002 CREEDSID GENE 1661 UP
Homo sapiens, ChEA3 benchmark signatures

Content: genes that go up after a single transcription factor is knocked out, knocked down or overexpressed (GEO study)

Genes (205):
SERINC5, SELENOW, ABCA1, TNFAIP3, ARG1, GUSB, CYP1B1, BCL3, CHST11, HOXC8, DDIT4, ZC3H12A, GM2A, MIR155, WDR83OS, CCK, HERPUD1, FOSB, RFLNB, S100A4, GGCT, SDC1, GPR137B, RARRES1, RSAD2,
ALDH1A3, GPX1, CPN1, PNRC1, PIM1, TNXB, IER3, CTSD, IGSF11, PIK3IP1, OBP2A, KRT23, CXCL2, WNT4, OLFML3, ADAM8, ITGA2, LIX1L, HOXC4, IRF1, BMF, LY6E, ATP2B4, PADI2, CRTC1,
MXD4, SCNN1A, BCL6, TOM1, TCN2, SH2B2, TCP11L2, POSTN, MSLN, DEPTOR, NRIP3, ZFP36L1, CISH, TIMP2, SULF2, MIR140, NSUN3, TXNIP, BST1, METTL27, CBR1, CHST1, LAMB3, TMEM223, LAMC3,
KLF10, VPREB1, CMTR1, YPEL3, AIF1L, MIR222, NAB2, ARRDC2, SYT13, XDH, TNNT2, PRSS8, KALRN, MIR31, NFKBIA, ENDOD1, PPIL6, TFAP4, FBLN2, TGFB2, S100A16, SERPING1, MAGEB4, MGP, NFKBIE,
CREBRF, CXCL5, MUSTN1, NUDT10, ZFP36, KLHL24, ETS2, CAPNS2, ANGPTL7, MAP2K3, SPARC, GPC1, NFKBIZ, LHPP, DNAJB9, MAPK13, BTG1, TGM2, EDN1, IRF4, SNORA31, P4HA3, SDC3, FOS, CHID1,
ANGPTL2, NPY, DPEP1, GNPDA2, SCGB1A1, MIR23A, KRT17, REL, EPHX1, PTK2B, KRT14, SLC43A2, KLF9, STRA6, VDR, TSNAX, CXCL10, SLC35E1, ITIH2, KRT8, LXN, TM6SF2, SCARF2, ADH1A, SBSN,
ANXA8, BPIFA2, FXYD5, ECM1, LAMB2, NPNT, MYLIP, SLC31A2, KRT19, OGN, MVD, AGT, MIR22, CPE, VEGFD, ABAT, CRTAP, COQ3, NR4A2, GPR146, APP, PHYHD1, KRT4, HAVCR2, SEMA3F,
INMT, GLRB, ANO1, ADAM22, KRT13, ANPEP, CFTR, HP, RNF223, STEAP4, GABARAPL1, TIMP1, KRT16, F3, ACSF2, OMD, GNB4, CEACAM1, GJA1, GPD1, CYP27A1, MIR27A, SLURP1, PHLDA1, ANTXR1,
KRT15, IGFBP5, BMPR1B, H1-2, CXCL1
